Organism: Mus musculus
Source: Enrichr library Gene Perturbations from GEO
Set type: genes differentially expressed after knockdown, knockout, mutation or overexpression of the named gene
Resource: http://www.ncbi.nlm.nih.gov/geo/

Up-regulated or higher (406):
Gm5891 Vmn1r152 Tceal6 Ccl2 Apcs Afp Pi15 Vmn2r48 Meox1 Rasd2 Or14j3 Itih2 G730007D18Rik Pf4 Gxylt2 Apol7c Or52e18 Cd209f Sema4g Itpripl2 Atp2a3 Adora2a Gipr Smad7 Or14j5
Kcne3 Per1 Serpina3h Or4k51 Stfa1 Hmgcs2 Mgarp Ptx3 Mmrn1 Abca6 Or5b113 4933416I08Rik Pldi Or5p4 Gpr146 Ptprn Vmn1r111 Fzd7 Bmp2 Nedd9 Mpp2 Rtn1 AY702102 Cytip Stc2
Gm3893 Apbb1ip Prelp Ankrd37 Ctss Lgi1 C77370 Pappa Gm2011 Lum Sly Kctd16 Kcnj2 Soat1 Ahsg Il1r1 Fam124b Plod2 Vmn1r151 Gm20809 Angptl7 Sla Vmn1r91 Aldoc Pla2g4a
Gm20917 Fsip2 Or2d3 Vmn1r158 Fibin Tgfbi Vgll3 Slc2a3 Gm20865 Lncpint Ogn Aldh1a7 Cfap69 Clmp Cd9 Eno2 Kdm7a Kdm3a Svs3a Zfp52 Tppp3 Mir680-2 Ssty2 Cyp4a12b Noazfp
Mettl21e Errfi1 Gm4567 Gphb5 Kdelr3 Nampt Gm21953 AI504432 Myom2 Rgs5 Lonrf3 Cd14 Nfatc4 Adm Atp2a1 Tubb1 Nr4a1 Tnfaip3 H2-T10 Vmn1r155 Cacna1g Ssty1 Or5w1 Gm20806 Stat4
Prss35 Osmr Higd1b Prnd Slc1a6 Ms4a6c Vmn2r51 Ear2 Rimklb Ltbp3 Slc26a7 Olr1 Sh2d1b2 Hmox1 Or10a2 Gm14403 Sfrp2 Antxr1 Cxcr4 Spp1 Dubr Bin2 Casp12 Pcdhb17 Rhcg
Slc6a4 Dok6 Cxcl16 Gm20747 Vmn1r103 Has2 Or4s2b Mir680-1 Btn1a1 Igfbp7 Mccc1 Or10ag2 Mir363 Bcl6 Bgn Gdap10 Fbln5 Naprt 4930578G10Rik Kcnj1 Or2t49 Vmn1r93 Lrrc2 Rgs4 Igfbp3
Rora Zfp458 Myh3 Mpeg1 Plek Fabp4 Stc1 Mphosph6 Slc4a11 Akr1e1 Vmn1r132 Mir33 Ntn4 Ndrg1 Snord116 Igkv4-80 Trib3 Gpc6 Rhag Ajm1 Thbs1 Ccng2 Fcer1g Col12a1 Alb
Fap Cdkn1a Aspn H2-K2 Gm10670 H1f9 Dpt Zfp560 Vmn1r159 Synpo Mt1 Kdm5d Itpk1 Or14j6 Tex11 Bnip3 C1qtnf7 Map3k19 Ddr2 H2-K1 Specc1 Selenbp2 Cthrc1 Crebrf Chi3l1
Mt2 Zfp125 Ddx3y Srsy Ano1 Ctse Maff Abca5 Vmn2r109 Tbl2 C3ar1 Mir199a-2 Tgfb3 Iigp1b Rgs18 Vmn1r246 Speer4d Tmem51os1 Enpp1 Or8h9 Vwa1 Milr1 Serpina3n Sln Snord115
Slc25a31 Kbtbd11 Sgms2 Lilrb4b Btbd35f12 Igkv4-68 Itga2b Eif2s3y Ca3 Mup2 Mup7 Alox12 Hk2 Plekhf1 Vegfa Rspo3 Vmn1r149 Ccl3 Papss2 Sox17 Ccl9 Ptprz1 Myof Thbs2 Chst3
Laptm5 Clip3 Tmem45a Medag Ppbp Il21r Pcdhb19 Tiparp Gp9 Rassf4 Vmn1r114 Postn Vsnl1 Pgf Hivep2 Crnn Or5p68 P4ha1 Isl1 Rlf Vmn1r148 Neurl3 Vmn1r179 Klk1b4 Mir690
Mir34a Or2t48 P4ha2 Skil Socs2 Gm20831 S100a6 Bhlhe41 Serpine1 Cd69 Bmp6 Oxct2a Vmn1r107 Gm20852 Il7r Cd200r3 LOC102634490 Islr Uty Robo2 Osr1 Krtap4-1 Col14a1 Mir379 Ms4a6d
BC030870 Selenbp1 Dlg2 Ldc1 Ier3 Ciart Fos Prph2 Lgals3 Vmn1r142 Slc24a5 Slc2a1 Gm3892 Cd55 Gm20815 Frzb Pdgfrb Cybb Srgn Pde1a LOC100048884 Potefam3a Chrna1 Vmn1r165 Ptgs2
Depp1 Gm20854 Col6a3 Fgfr2 Fosb Lpin1 Clec4n Dnm3os Lox Pfkfb3 Pcdhb11 Bhlhe40 Or1e31 F13a1 Cntn1 Mup1 Rai14 Actl6b P2rx1 Egfr Vmn1r143 Tifa Vmn2r37 Runx1 Lims2
Mag Vmn1r139 Krt19 Or1o3 Sp140 Mfsd2b Ero1a Cd109 Slc10a4 Lilrb4a Eln Gpnmb Ntsr1 Acnat1 Piezo2 Gm12618 Tnc Fgf11 Unc5c Serpina6 Egln3 Tnfaip6 Vmn1r118 Pate5 Lrrc17
Sprr1a Stat3 Dhrs3 Gabra2 Or4l1 Krtap12-1

Down-regulated or lower (194):
2310057J18Rik, 3110053B16Rik, 3830403N18Rik, 4921511C20Rik, 4930560O18Rik, A630072M18Rik, Ackr5, Acta1, Adam4, Adra1d, AF067063, Agmo, Aldh3b3, Amph, Atp4b, AU021092, B230354O11Rik, BC053393, BC065397, BC080695, Brd8dc, C030005K15Rik, C030034I22Rik, C1s2, Ccdc202,
Cd209g, Ceacam13, Cend1, Chst8, Cimip6, Ckmt2, Cldn34c1, Clec4g, Clvs1, Crhbp, Crygb, Cst5, Cstad, Dbh, Dlx6, Dnajc5g, Dnmt3l, Eif1ad6, Emilin2, Erich5, Ermn, Fam72a, Fbxw22, Fgf7, Fgl1,
Fndc8, FUT10, Gcm1, Gjd2, Gltpd2, Gm16405, Gm9871, Gpr15, Gpr152, H2bl1, Hapln3, Ifi44, Igkv5-43, Igkv8-30, Il15, Iqcg, Itgb1bp2, Kbtbd8, Kcnd2, Kcnh7, Klf17, Klhdc7b, Klk1b11, Klk1b24, Krt20,
Lair1, Lce1c, Lce1f, Lce3b, Lefty2, LOC102633384, Lrrc19, Lrrc56, Lrrd1, Lynx1, Lyz2, Lyz3, Mab21l1, Magea5, Mageb2, Mief2, Mill1, Mir126a, Mir142, Mir143, Mir145a, Mir15b, Mir19a, Mir19b-1, Mir1a-2,
Mir208a, Mir20a, Mir302a, Mir30e, Mir378a, Mir592, Mir92-1, Mir93, Mri1, Ms4a2, Mxd4, Myo16, Nat8l, Nlrp4d, Nlrp5, Nox1, Nps, Omt2a, Or10ag56, Or10ak8, Or1j15, Or2ag17, Or2ak4, Or2ak5, Or4a76,
Or4b12, Or4f14b, Or4f60, Or4k15b, Or4p20, Or4x13, Or5o1, Or5w18, Or6c217, Or8b46, Or8g22, Oscar, Pierce1, Pinlyp, Plac1, Plvap, Pramel19, Pramel27, Pramex1, Prkag3, Prl6a1, Prss21, Try4, Rasd1, Rbm12b2,
Rcvrn, Rtn4ip1, Sall2, Sdhb, Serpinb5, Slc16a12, Slc51a, Slc5a9, Slc66a3, Snord68, Spaar, Spata31, Stfa3, Styxl2, Sun3, Svs3b, Tacr2, Tas1r3, Tcea3, Tesc, Timd2, Tmem254, Trgv4, Trim13, Tuba3b,
Tyw2, Uncx, Usp17ld, Vash2, Vmn1r206, Vmn1r48, Vmn1r73, Vmn2r111, Vmn2r22, Vmn2r78, Vmn2r96, Wfdc16, Xist, Xlr4c, Xrra1, Zfp600, Zfp612, Zfp85, Zfp979

Gene set: Itgb1 KO mouse GSE14411 sample 2347
Study: GSE14411
